Organism: Homo sapiens
Source: Enrichr library LINCS L1000 Chem Pert
Set type: genes differentially expressed after treatment with a drug or compound
Resource: https://clue.io/

Up-regulated or higher (47):
- RPL18 (ribosomal protein L18)
- RAP1GAP (RAP1 GTPase activating protein)
- CD84 (CD84 molecule)
- HTRA1 (HtrA serine peptidase 1)
- ARFRP1 (ARF related protein 1)
- GYG2 (glycogenin 2)
- ATXN7L1 (ataxin 7 like 1)
- ELK4 (ETS transcription factor ELK4)
- PPIG (peptidylprolyl isomerase G)
- CDK6 (cyclin dependent kinase 6)
- ASGR2 (asialoglycoprotein receptor 2)
- CLCA2 (chloride channel accessory 2)
- HADHB (hydroxyacyl-CoA dehydrogenase trifunctional multienzyme complex subunit beta)
- AKR1C1 (aldo-keto reductase family 1 member C1)
- CD6 (CD6 molecule)
- CHD3 (chromodomain helicase DNA binding protein 3)
- ACVR1B (activin A receptor type 1B)
- BABAM2 (BRISC and BRCA1 A complex member 2)
- IFNA2 (interferon alpha 2)
- AFM (afamin)
- SIKE1 (suppressor of IKBKE 1)
- GNAT1 (G protein subunit alpha transducin 1)
- ARHGAP35 (Rho GTPase activating protein 35)
- CYFIP1 (cytoplasmic FMR1 interacting protein 1)
- AP1S1 (adaptor related protein complex 1 subunit sigma 1)
- ANGPT2 (angiopoietin 2)
- CCHCR1 (coiled-coil alpha-helical rod protein 1)
- RETREG2 (reticulophagy regulator family member 2)
- ADCY2 (adenylate cyclase 2)
- CPS1-IT1 (CPS1 intronic transcript 1)
- TEX10 (testis expressed 10)
- PLXNA1 (plexin A1)
- CASP10 (caspase 10)
- KLHL21 (kelch like family member 21)
- DSP (desmoplakin)
- BAHD1 (bromo adjacent homology domain containing 1)
- CLDN7 (claudin 7)
- UTP25 (UTP25 small subunit processome component)
- BMP1 (bone morphogenetic protein 1)
- APEH (acylaminoacyl-peptide hydrolase)
- CYP4F11 (cytochrome P450 family 4 subfamily F member 11)
- APOC4 (apolipoprotein C4)
- CHRNB1 (cholinergic receptor nicotinic beta 1 subunit)
- ARPC4 (actin related protein 2/3 complex subunit 4)
- SOX11 (SRY-box transcription factor 11)
- ZC3H7B (zinc finger CCCH-type containing 7B)
- AP1S2 (adaptor related protein complex 1 subunit sigma 2)

Down-regulated or lower (48):
- ADAP1 (ArfGAP with dual PH domains 1)
- ADGRG1 (adhesion G protein-coupled receptor G1)
- ALDH3A2 (aldehyde dehydrogenase 3 family member A2)
- ATP1B1 (ATPase Na+/K+ transporting subunit beta 1)
- ATP6V1D (ATPase H+ transporting V1 subunit D)
- ATXN2L (ataxin 2 like)
- BLTP1 (bridge-like lipid transfer protein family member 1)
- BTBD7 (BTB domain containing 7)
- BTF3P11 (basic transcription factor 3 pseudogene 11)
- C6orf62 (chromosome 6 open reading frame 62)
- CDKN1A (cyclin dependent kinase inhibitor 1A)
- CDT1 (chromatin licensing and DNA replication factor 1)
- COPS7B (COP9 signalosome subunit 7B)
- CXCL2 (C-X-C motif chemokine ligand 2)
- CYP51A1 (cytochrome P450 family 51 subfamily A member 1)
- DTNB (dystrobrevin beta)
- ERG (ETS transcription factor ERG)
- GJB3 (gap junction protein beta 3)
- HTR5A (5-hydroxytryptamine receptor 5A)
- IDUA (alpha-L-iduronidase)
- IKZF1 (IKAROS family zinc finger 1)
- IPPK (inositol-pentakisphosphate 2-kinase)
- ITIH4 (inter-alpha-trypsin inhibitor heavy chain 4)
- ITPKA (inositol-trisphosphate 3-kinase A)
- KIF22 (kinesin family member 22)
- KLHL9 (kelch like family member 9)
- NPAS2 (neuronal PAS domain protein 2)
- NPHP4 (nephrocystin 4)
- PARP2 (poly(ADP-ribose) polymerase 2)
- PCBD1 (pterin-4 alpha-carbinolamine dehydratase 1)
- PDE6G (phosphodiesterase 6G)
- PNLIPRP2 (pancreatic lipase related protein 2 (gene/pseudogene))
- PRDM16 (PR/SET domain 16)
- PRKX (protein kinase cAMP-dependent X-linked catalytic subunit)
- PTPRC (protein tyrosine phosphatase receptor type C)
- RRAGA (Ras related GTP binding A)
- RTN3 (reticulon 3)
- SEC63 (SEC63 protein translocation regulator)
- SLC25A4 (solute carrier family 25 member 4)
- SLC27A3 (solute carrier family 27 member 3)
- SOS2 (SOS Ras/Rho guanine nucleotide exchange factor 2)
- SYNE2 (spectrin repeat containing nuclear envelope protein 2)
- TAF6 (TATA-box binding protein associated factor 6)
- TAX1BP1 (Tax1 binding protein 1)
- TBC1D1 (TBC1 domain family member 1)
- TLE4 (TLE family member 4, transcriptional corepressor)
- ULK2 (unc-51 like autophagy activating kinase 2)
- YRDC (yrdC N6-threonylcarbamoyltransferase domain containing)

Gene list: CPC020 HCC515 6H-nafcillin sodium salt monohydrate-10.0
